Organism: Homo sapiens
Source: Harmonizome dataset Tahoe Therapeutics Tahoe 100M Perturbation Atlas
Set type: drug perturbation
Association: gene-drug perturbation associations by differential expression of gene following drug perturbation
Measurement: gene expression by RNA-seq

Increased expression (100):
HSP90AA1, HSP90AB1, FTL, RPL4, PPP1R15A, NTN4, RPS12, RPS3, RPL37A, SRRM2, ZC3HAV1, INTS6, HKDC1, HSPH1, EGR1, OGA, UBXN4, KMT2C, LOC102724023, NFAT5, P4HA1, EIF1, AREG, VCL, HSPA8,
ADARB1, NFE2L2, PLAUR, NEDD4L, ASAP1, HLA-A, NUP58, DDIT3, EIF2S2, JAK1, PTPRF, NAP1L1, SEMA3B, S100P, DNAJA1, UQCRB, YTHDC1, GRB10, BRD2, AHDC1, ARID1A, EGFR, LUC7L3, YWHAE, ADM,
SKP1, ATF3, SNX14, MYO6, PRRC2C, HNRNPH1, SRPK2, GARS1, HNRNPD, RPS18, GLCCI1, HBP1, PRP4K, SEC62, MYL12A, UBASH3B, RAB7A, GANAB, SRSF9, MARS1, GAREM1, ZNFX1, GOLM2, HIVEP2, PRAG1,
TLK1, VIM, SH3KBP1, RPL13A, EPRS1, KTN1, BICD1, YWHAG, SLMAP, GPBP1, TPI1, SRRM1, GGNBP2, PRRC2B, TAF1D, CTNNB1, NEDD9, LCN2, RLF, MAP4K4, RIC8A, PARP4, CTDSPL2, TOP6BL, ITGB1

Decreased expression (100):
GAPDH CD55 ANXA2 KRT20 LYZ GMDS TPT1 EPS8 SAMD12 PABPC1 ACTN4 SLC12A2 CCSER1 PTPRK ATXN1 EZR FRY LMO7 AGAP1 PDE4D POTEF DIAPH2 PDIA3 NAALADL2 DGKH
CYP3A5 FOSB RPL23 NSMCE2 KRT18 KRT8 TM4SF4 EMP1 S100A6 TJP1 GPRC5A LAMA4 RPS5 AGR2 S100A10 PRELID2 PTK2 SNTB1 AHNAK ITGA6 RPL21 PDZD8 TMEM123 HNRNPA2B1 MAML3
EXOC4 TRAPPC9 LDHA NDRG1 EIF4G2 PAN3 RPS23 SKIL ZBTB20 RPS6 ASTN2 WASF2 FTH1 SPINT2 ABCC3 SMAD3 PTPN12 RPS21 MYO1E SLC7A11 MGAT5 PPDPF TXNRD1 LPP CD164
MLLT3 GCLC GCNT3 HMGCS1 FOS BPTF ZNF609 ABHD2 TMEM65 CYSTM1 RPL8 ARL5B MMP7 RPL27A FNDC3B ACTG1 TMBIM6 ETNK1 ARHGAP26 PATJ MYH14 GSK3B SPDYA RTN3 TAOK1

Set: SBI-0640756_HT-29
SBI-0640756 perturbation in HT-29 cell line (Tahoe Therapeutics)
